# CPC009 MCF7 6H-BRD-A60784279-10.0

Organism: Homo sapiens
Source: Enrichr library LINCS L1000 Chem Pert
Set type: genes differentially expressed after treatment with a drug or compound
Resource: https://clue.io/

Up-regulated or higher (39):
DNAH9, ASGR2, TMEM230, HNRNPL, CEND1, NPEPL1, ZNF839, HTR5A, CCNH, HLA-DRA, NOL3, ADRA1A, ADAP1, EXOG, CDC14B, CRYGA, KBTBD11, CLEC7A, ALG8, ADH5, ECD, EPHA3, CRYGC, SOX11, EIF5A,
RASGRF1, REEP4, CTBP2, CCKBR, CRYGB, NOTCH1, AGL, AMDHD2, DBI, CR2, BRCA2, NQO2, CYP2W1, CACYBP

Down-regulated or lower (28):
ACOX1, ACRV1, ALDH6A1, ANGPT2, ANKEF1, APBA2, APOF, ASAP3, ATXN2L, B4GALT7, BABAM2, CASP10, CEP85, CETN3, CMPK1, CPNE3, DPF2, DVL2, EPB41L1, FGF18, GATA4, GNAO1, HOXB8, HUS1, ITGBL1,
NRIP1, NUCB1, PSEN1
